# Medroxyprogesterone acetate_LS 180

Organism: Homo sapiens
Source: Harmonizome dataset Tahoe Therapeutics Tahoe 100M Perturbation Atlas
Set type: drug perturbation
Association: gene-drug perturbation associations by differential expression of gene following drug perturbation
Measurement: gene expression by RNA-seq

Medroxyprogesterone acetate perturbation in LS 180 cell line (Tahoe Therapeutics)

Increased expression (100):
FAT1, ATP1B1, LDHA, FTH1, GAPDH, EEF1G, MUC13, PKM, PGK1, MYO1E, HSP90B1, SLC12A2, PHLDA1, HSP90AA1, MUC17, EEF2, ANXA2, LOC112694756, PDIA3, SPTBN1, ABHD2, TPM4, ANTXR2, ZC3HAV1, HSPA8,
TNS4, CADPS, PTPRR, MUC5B, DDX60, PIGR, CEACAM5, DSG2, DSPP, TMEM45B, PRSS3, PTBP3, ENO1, RPS2, IFIT2, CYP2S1, RIGI, NEBL, ABCC3, TNFRSF21, KLF6, RPLP0, CD55, NFAT5, ETS2,
ERC2, MXD1, P4HA1, EREG, ITGB4, PDZD8, PELI1, CEMIP, KLF3, FHL2, KIF5B, BNIP3, H1-0, ERO1A, MUC5AC, RPL4, ACTG1, PMAIP1, OASL, KCNK1, AFF1, ZFP36L2, P4HB, PCDH9, CCSER1,
ADD3, ATP8B1, IFIT1, GPRC5A, MT1E, CTSB, IFIT3, PKP2, NDRG1, GPA33, PPP1R15A, BHLHE40, EHF, AGR2, MYH14, TMEM123, CDCP1, FOXO1, TSPAN8, TBC1D5, STIP1, GDF15, IRF2BP2, RPL6, N4BP2L2

Decreased expression (100):
TMSB10, NPSR1, PTMA, GMDS, ITGA6, AGAP1, COG5, GRIN2B, HNRNPH1, RPS19, HSPA5, DLG1, RPLP2, HNRNPA2B1, MGAT5, LUC7L3, ZFAND3, TTC3, PSME4, RRBP1, AP3B1, NPM1, RNF145, DSCAM, RBM39,
RPL5, SBF2, ANKRD11, TRA2A, FNDC3B, RPL12, LRPPRC, AHNAK, SFPQ, RPS21, BIRC6, RPL23, RPL36, GARS1, HNRNPU, MED13L, TFG, MCTP2, CNOT2, ZSWIM6, TBC1D22A, RPL9, SLC35F3, LMNA, UBA6,
KDM4C, NALF1, CDC42BPA, CD47, ZNF292, FUT8, EZR, PPARG, RPL31, PTEN, NOP58, RPS6KA5, ITGB1, PUM2, LMO7, ZCCHC7, ASPH, IARS1, UBR5, RAB1A, PIK3C2A, CDK13, SETD5, RPL32, TANC1,
USP34, USP53, EFNB2, ZFC3H1, RAP1B, GOLGA4, FBXW7, VMP1, GOLGB1, ARL6IP1, RPL37A, MON2, LPP, RAB3GAP1, HSD17B12, AKAP9, CTBP2, ESRP1, VTI1A, ASCC3, CCNY, BBX, S100P, MAML3, SRSF11
